# transfection with siRNA targeting metastasis suppressor CDH1 GSE53668 mcf7:244

Organism: Homo sapiens
Source: Enrichr library MCF7 Perturbations from GEO
Set type: genes differentially expressed in MCF7 cells after a perturbation
Resource: http://www.ncbi.nlm.nih.gov/geo/

Up-regulated or higher (439):
ABCE1, ABRACL, ACKR3, ACP6, ACSL3, ACTL6A, ACTN1, ACTR3, ADIPOR1, ADNP, AHCY, AIDA, AKR1C2, ALDOA, AMD1, AMZ2, ANP32A, ANXA2, ANXA2P2, ANXA3, ANXA7, AP2M1, APPBP2, AREG, ARPC2,
ARPP19, ASAH1, ATF1, ATP1B1, ATP2B1, ATP5F1E, ATP5ME, ATP5MK, ATP5PF, ATP6AP1, ATP6V1A, AZIN1, BAG3, BAMBI, BASP1, BCAS3, BOD1, BOLA2, BRIP1, BRK1, BTBD1, BZW1, BZW2, C12orf75, C1QBP,
CAPZA1, CAPZA2, CBX3, CCDC6, CCNC, CCND1, CCNG1, CCNI, CD164, CD24, CDIPT, CEACAM6, CEBPB, CHCHD3, CHURC1, CIAO2A, CIB1, CMC1, CMTR2, CNBP, CNIH1, COPS3, COX5A, COX5B, COX7A2L,
COX7B, COX8A, COXFA4, CRNDE, CSRP1, CTSL, CUTA, CYC1, CYP1B1, CYP51A1, CYTOR, DBF4, DCAF13, DCPH1, DDIT4, DDX21, DEK, DHX32, DLD, DPM1, DPY30, DSP, DSTN, DYNLL1, EBNA1BP2,
EEF1B2, EEF1D, EEIG2, EI24, EID1, EIF1AX, EIF2S3, EIF3E, EIF3M, EIF4G2, ELOC, ENOPH1, EPCAM, ERH, ETFA, FMR1, FTH1, FTH1P5, FUBP3, FUCA2, FUT8, FYTTD1, GADD45A, GALNT7, GCSHP5,
GDE1, GDI2, GGH, GMFB, GNAI3, GNB2, GNG10, GNG5, GOLPH3, GPX4, GSKIP, GTF3C6, HACD2, HDGFL3, HIF1A, HMGN3, HNRNPA1L2, HNRNPH1, HNRNPR, HSPA1A, HSPE1, HTATIP2, IER3, IER5, IGF1R,
INTS13, ISOC1, ITGAV, KCTD3, KDELR2, KIAA1191, KLF10, KPNA2, KPNB1, KRT10, KRT80, KTN1, LAMTOR1, LAMTOR5, LAP3, LAPTM4B, LGALS1, LOC100506847, LOC728825, LSM5, LSM6, LXN, LYPLA1, MAD2L1, MAL2,
MAPK6, MARCKSL1, MATR3, MDH2, ME1, MEST, METTL2B, METTL5, MFSD1, MGST1, MICU2, MIR21, MITD1, MKKS, MMADHC, MOB1A, MORF4, MREG, MRPL11, MRPL3, MRPL33, MRPL36, MRPL50, MRPS21, MRPS28,
MSMB, MSMO1, MT-CO3, MT1HL1, MTDH, MTHFD2, MTPN, MYO1B, NAA20, NAA50, NACA4P, NAF1, NAP1L1, NBPF11, NDUFA1, NDUFB11, NDUFB9, NDUFC1, NHERF1, NHP2, NIP7, NMD3, NME1, NME1-NME2, NOL11,
NOP58, NPTN, NQO1, NRAS, NRIP1, NTAQ1, NUCLEOLIN, NUDT19, ODC1, OLA1, OPHN1, ORC6, OSTC, OTUD6B, PABIR2, PABPC3, PABPC4, PARD6B, PCNA, PDCL3P4, PDIA6, PDLIM1, PEDS1, PEDS1-UBE2V1, PFDN4,
PFN1, PFN2, PGAM1, PHB2, PHLDA2, PLEKHF2, PLK2, PMEPA1, PNMA1, POLE3, POLR1D, PPA1, PPIL1, PPP1CB, PPP1CC, PPP3CA, PPT1, PRDX1, PRDX5, PRMT6, PRR13, PSMA4, PSMA6, PSMA7, PSMB3,
PSMC6, PSMD12, PSMG1, PTGES3, PTMAP5, PTP4A1, PTP4A2, PTTG1IP, RAB5A, RAB6C, RACGAP1, RAD21, RAP1B, RAP2C, RASGRP1, RBBP8, RBMX, RHOC, RHPN2, RND3, RNF11, RNF114, RNF138, RNF149, ROBO1,
RPA3, RPE, RPL18AP3, RPL22L1, RPL36, RPL36AL, RPL4, RPL7L1, RPN1, RPP40, RPS13, RPS14P3, RPS6KB1, RPS8, RPS9, RRM2B, RRS1, RSL24D1, RTN4, RUVBL1, RXRA, S100A10, S100A11, SCOC, SCP2,
SDCBP, SEC23A, SEC23B, SEC61G, SELENOF, SEM1, SEMA3C, SEPHS2, SERINC1, SETP4, SH3BGRL, SHLD2, SKA2, SLC12A2, SLC19A2, SLC25A24, SLC25A32, SLC25A43, SLC25A6, SLC35A1, SLC44A1, SLC7A5, SMAP1, SMNDC1, SNHG19,
SNHG6, SNHG8, SNRPB2, SNRPE, SNRPF, SNX3, SNX6, SOD1, SPTLC1, SPTSSA, SRP19, SRSF1, SRSF11, SSB, SSR4, STAG2, STARD7, STK39, STRAP, SUCLA2, SUCO, SULF2, SUMO4, SYPL1, TAF7,
TARS1, TATDN1, TAX1BP3, TBCA, TBK1, TCEAL1, TCERG1, TDP2, THOC7, TIMCC, TLNRD1, TMED2, TMED7, TMEM123, TMEM135, TMEM14B, TMEM14C, TMEM167B, TMEM38B, TMOD3, TMX1, TOMM20, TOMM7, TOP2B, TPD52,
TRAM1, TRIM16, TSPYL1, TSPYL4, TUBA1A, TVP23B, TXN, TXNDC9, TXNRD1, UBA2, UBE2E3, UBE2Q2, UBL3, UBP1, UQCR10, UQCRB, USP14, USP32, USP32P2, VAMP7, WDR82, WWP1, XPO1, XPOT, YES1,
YME1L1, YWHAG, YWHAZ, ZBTB41, ZDHHC20, ZFAS1, ZFP36L1, ZFP36L2, ZMPSTE24, ZNF146, ZNF217, ZNF367, ZNG1A, ZNG1F

Down-regulated or lower (160):
ACTG1, ADAR, AGR2, AGR3, AHSA1, ALYREF, AMIGO2, AP2S1, ARL6IP1, ARPC3, CA2, CAP1, CAV1, CD63, CD9, CDH1, CDK1, CFAP20, CKS2, CLIC3, COX6C, CRELD2, DAD1, DUT, EEF1A1,
EEF1A1P9, EEF1G, EIF4A1, EMC4, FAU, FEN1, GAPDH, GINS1, GLA, GSTM3, H2AC19, H2AJ, H2AZ1, H2BC12L, H2BC5, H3-3B, H3P6, H4C3, HACD3, HMGN1, HMGN2, HNRNPA1P10, HNRNPA3, HSPB1, HSPD1,
HUWE1, ID1, ID2, IDI1, IFITM2, INSIG1, KIF20A, KRT18, KRT19, LGALS3, LMNB1, LPCAT1, MGP, MLPH, MORF4L1, MRFAP1, MRPL27, MT-ATP6, MT-CO1, MT-CO2, MT-ND2, MT-ND3, MT-ND4, MT2A, MYL6,
NACA, NDUFAB1, NDUFB3, NFKBIA, NPM1, PEBP1, PGRMC1, POLR2G, POLR3K, POP4, PPCS, PPIA, PRC1, PSMA1, PSMB6, PSMC5, PSMD6, PTMA, RAB13, RAB31, RNASEH2A, RPL13AP6, RPL23A, RPL24, RPL27,
RPL3, RPL30, RPL32, RPL34, RPL35, RPL36A, RPL37A, RPL39, RPL41, RPL6, RPL7A, RPL8, RPLP0, RPP21, RPS14, RPS15, RPS15A, RPS16, RPS17, RPS18, RPS2, RPS20, RPS21, RPS23, RPS24,
RPS27, RPS3A, RPS4X, RPS5, RPS7, RPSA, RRM2, SEC13, SETD1B, SFXN2, SIVA1, SLC25A5, SLC39A6, SMIM14, SNRPB, SNRPD2, SNRPG, SPINT2, SRP9, TCEAL3, TFF1, TMED10, TMSB10, TMSB4X, TPD52L1,
TPT1, TRMT112, TRMT5, TSPAN13, TUBA1B, TUBB4B, TXNIP, UBC, UBL5, ZWINT

Study: GSE53668
